Organism: Homo sapiens
Source: Harmonizome dataset LINCS L1000 CMAP Signatures of Differentially Expressed Genes for Small Molecules
Set type: small molecule perturbation
Association: gene-small molecule associations by differential expression of gene following small molecule perturbation
Measurement: gene expression by L1000 assay

Increased expression (73):
- TNNT1 (troponin T1, slow skeletal type)
- PHGDH (phosphoglycerate dehydrogenase)
- PKIG (cAMP-dependent protein kinase inhibitor gamma)
- CCNA1 (cyclin A1)
- NPR3 (natriuretic peptide receptor 3)
- SERPINA1 (serpin family A member 1)
- HSPA2 (heat shock protein family A (Hsp70) member 2)
- GLRX (glutaredoxin)
- FCER1G (Fc epsilon receptor Ig)
- HLA-DQB1 (major histocompatibility complex, class II, DQ beta 1)
- MGAM (maltase-glucoamylase)
- TYROBP (transmembrane immune signaling adaptor TYROBP)
- DNPH1 (2'-deoxynucleoside 5'-phosphate N-hydrolase 1)
- ABHD6 (abhydrolase domain containing 6, acylglycerol lipase)
- TRIM14 (tripartite motif containing 14)
- IL32 (interleukin 32)
- 1060P11.3
- BCL11B (BCL11 transcription factor B)
- TUBB6 (tubulin beta 6 class V)
- PNMA2 (PNMA family member 2)
- AMPD3 (adenosine monophosphate deaminase 3)
- RUFY3 (RUN and FYVE domain containing 3)
- PRUNE2 (prune homolog 2 with BCH domain)
- GALNT6 (polypeptide N-acetylgalactosaminyltransferase 6)
- SERPINF1 (serpin family F member 1)
- CALML4 (calmodulin like 4)
- PFKM (phosphofructokinase, muscle)
- HLA-F (major histocompatibility complex, class I, F)
- COL11A1 (collagen type XI alpha 1 chain)
- TRDV3 (T cell receptor delta variable 3)
- UGCG (UDP-glucose ceramide glucosyltransferase)
- LGALS3 (galectin 3)
- INAVA (innate immunity activator)
- PSMB8 (proteasome 20S subunit beta 8)
- DHRS7 (dehydrogenase/reductase 7)
- SLC27A2 (solute carrier family 27 member 2)
- ANXA3 (annexin A3)
- TRD (T cell receptor delta locus)
- PLEKHA5 (pleckstrin homology domain containing A5)
- DRAM1 (DNA damage regulated autophagy modulator 1)
- DENND1B (DENN domain containing 1B)
- TUBA1A (tubulin alpha 1a)
- AXL (AXL receptor tyrosine kinase)
- STXBP1 (syntaxin binding protein 1)
- LGALS1 (galectin 1)
- MBNL2 (muscleblind like splicing regulator 2)
- VIM (vimentin)
- CTSL (cathepsin L)
- LGALS3BP (galectin 3 binding protein)
- ANXA6 (annexin A6)
- IFITM1 (interferon induced transmembrane protein 1)
- SERPINB1 (serpin family B member 1)
- BTN3A2 (butyrophilin subfamily 3 member A2)
- LRRC15 (leucine rich repeat containing 15)
- ADGRG2 (adhesion G protein-coupled receptor G2)
- SKP2 (S-phase kinase associated protein 2)
- CAPN3 (calpain 3)
- PLS1 (plastin 1)
- SPARC (secreted protein acidic and cysteine rich)
- EZR (ezrin)
- ME1 (malic enzyme 1)
- SLC39A8 (solute carrier family 39 member 8)
- MGLL (monoglyceride lipase)
- PSMB9 (proteasome 20S subunit beta 9)
- PYGL (glycogen phosphorylase L)
- PDGFC (platelet derived growth factor C)
- LAMC2 (laminin subunit gamma 2)
- CA2 (carbonic anhydrase 2)
- ANXA1 (annexin A1)
- CYP4B1 (cytochrome P450 family 4 subfamily B member 1)
- PLS3 (plastin 3)
- CTSH (cathepsin H)
- RGS10 (regulator of G protein signaling 10)

Decreased expression (45):
C7 VWF IGF2BP3 FASN ADH1B COL14A1 NR2F1 GDF15 SELE PSD3 MYH11 MAGEA3 FABP4 SNAP25 CD24 PLPP3 SATB1 SFRP4 GNAI1 IGFBP4 RND3 BAMBI CYP1B1 ZFP36L2 CCNE2
VPREB3 EAF2 AQP1 MAGEA6 CCL19 GEM TCIM KRT15 SERPINE1 CXCL13 DUSP10 ACKR1 IGFBP5 COL15A1 IGHM PTGDS HOXA10 CCL2 APOD TAC1

Gene list: BRD-K49075727_nintedanib_SKBR3_24_h_3.33_um
